# Ralfinamide

Organism: Homo sapiens
Source: Harmonizome dataset DeepCoverMOA Drug Mechanisms of Action
Set type: drug perturbation
Association: gene-small molecule associations by differential expression of gene following small molecule perturbation
Measurement: protein expression by mass spectrometry

High expression (98):
- SYNE1 (spectrin repeat containing nuclear envelope protein 1)
- ZNF616 (zinc finger protein 616)
- SBSN (suprabasin)
- PIGQ (phosphatidylinositol glycan anchor biosynthesis class Q)
- PIP (prolactin induced protein)
- AZGP1 (alpha-2-glycoprotein 1, zinc-binding)
- FGB (fibrinogen beta chain)
- AKAP6 (A-kinase anchoring protein 6)
- BLOC1S3 (biogenesis of lysosomal organelles complex 1 subunit 3)
- TMEM64 (transmembrane protein 64)
- ABHD3 (abhydrolase domain containing 3, phospholipase)
- ECM1 (extracellular matrix protein 1)
- CST6 (cystatin E/M)
- SIN3B (SIN3 transcription regulator family member B)
- PDE2A (phosphodiesterase 2A)
- TAF10 (TATA-box binding protein associated factor 10)
- HSPG2 (heparan sulfate proteoglycan 2)
- GLCCI1 (glucocorticoid induced 1)
- XRCC2 (X-ray repair cross complementing 2)
- ABCD4 (ATP binding cassette subfamily D member 4)
- TACSTD2 (tumor associated calcium signal transducer 2)
- PKHD1L1 (PKHD1 like 1)
- PAXIP1 (PAX interacting protein 1)
- MCF2L (MCF.2 cell line derived transforming sequence like)
- TBC1D31 (TBC1 domain family member 31)
- GM2A (ganglioside GM2 activator)
- CYBA (cytochrome b-245 alpha chain)
- GLRX (glutaredoxin)
- BDP1 (BDP1 general transcription factor IIIB subunit)
- NLRC3 (NLR family CARD domain containing 3)
- CDC25B (cell division cycle 25B)
- PRR5 (proline rich 5)
- AREL1 (apoptosis resistant E3 ubiquitin protein ligase 1)
- S100A14 (S100 calcium binding protein A14)
- POLR2I (RNA polymerase II subunit I)
- PSEN2 (presenilin 2)
- PLA2G15 (phospholipase A2 group XV)
- P4HA1 (prolyl 4-hydroxylase subunit alpha 1)
- RBPJL (recombination signal binding protein for immunoglobulin kappa J region like)
- UBE2A (ubiquitin conjugating enzyme E2 A)
- C18orf32 (chromosome 18 open reading frame 32)
- B4GALT2 (beta-1,4-galactosyltransferase 2)
- SLC38A12 (solute carrier family 38 member 12)
- ZNF239 (zinc finger protein 239)
- DSCAML1 (DS cell adhesion molecule like 1)
- MACIR (macrophage immunometabolism regulator)
- LGALS3 (galectin 3)
- ARL2BP (ARF like GTPase 2 binding protein)
- ZNF197 (zinc finger protein 197)
- BEND7 (BEN domain containing 7)
- TPM1 (tropomyosin 1)
- RNF185 (ring finger protein 185)
- S100A2 (S100 calcium binding protein A2)
- TMC4 (transmembrane channel like 4)
- FAAH2 (fatty acid amide hydrolase 2)
- PLCH1 (phospholipase C eta 1)
- FGFR1OP2 (FGFR1 oncogene partner 2)
- SKIL (SKI like proto-oncogene)
- PEX13 (peroxisomal biogenesis factor 13)
- TOB1 (transducer of ERBB2, 1)
- GPRC5C (G protein-coupled receptor class C group 5 member C)
- CERS5 (ceramide synthase 5)
- TPM3 (tropomyosin 3)
- EIF5A2 (eukaryotic translation initiation factor 5A2)
- GTF2A2 (general transcription factor IIA subunit 2)
- HEBP2 (heme binding protein 2)
- HPCAL4 (hippocalcin like 4)
- SLC45A1 (solute carrier family 45 member 1)
- ENY2 (ENY2 transcription and export complex 2 subunit)
- TPM2 (tropomyosin 2)
- KAT14 (lysine acetyltransferase 14)
- ERBB4 (erb-b2 receptor tyrosine kinase 4)
- TNNC2 (troponin C2, fast skeletal type)
- DBI (diazepam binding inhibitor, acyl-CoA binding protein)
- CYP4F22 (cytochrome P450 family 4 subfamily F member 22)
- WDR20 (WD repeat domain 20)
- IQCE (IQ motif containing E)
- RAB3C (RAB3C, member RAS oncogene family)
- SYNJ1 (synaptojanin 1)
- BAG4 (BAG cochaperone 4)
- GON7 (GON7 subunit of KEOPS complex)
- HBA1 (hemoglobin subunit alpha 1)
- INPP5A (inositol polyphosphate-5-phosphatase A)
- PTRHD1 (peptidyl-tRNA hydrolase domain containing 1)
- SYPL1 (synaptophysin like 1)
- ZNF317 (zinc finger protein 317)
- SERPINB5 (serpin family B member 5)
- AAGAB (alpha and gamma adaptin binding protein)
- PPP1R2 (protein phosphatase 1 regulatory inhibitor subunit 2)
- DDT (D-dopachrome tautomerase)
- LSM7 (LSM7 homolog, U6 small nuclear RNA and mRNA degradation associated)
- EPM2AIP1 (EPM2A interacting protein 1)
- SLC25A39 (solute carrier family 25 member 39)
- PHF21A (PHD finger protein 21A)
- ARHGEF35 (Rho guanine nucleotide exchange factor 35)
- GGCX (gamma-glutamyl carboxylase)
- HACD1 (3-hydroxyacyl-CoA dehydratase 1)
- ISCA2 (iron-sulfur cluster assembly 2)

Low expression (100):
ARL13B TTLL4 DNAJB5 TDG TTN ATP6V0A1 MYT1 MYPOP NFIX LANCL3 PLEKHB1 GBA2 LMOD1 TRIM7 C5orf34 TNXB ARHGAP19 MKNK1 ALKBH5 RTL8C CBFA2T2 MSRB2 TAF1L DERPC MED12L
MIPOL1 CCAR2 VWDE HNRNPU HLA-F MTRF1 SPATA33 DNAH14 ZBTB45 GAS2L3 NCKAP1L DGKD ZNF587 ZNF691 ABITRAM ARAP2 TBC1D30 COL14A1 PCDH1 TIPE1 TAF9B GTF3A TRAF3 ZCCHC24 EIF2B4
WIPI1 TMEM222 ACTMAP SYNE4 TMBIM6 GTF2IRD1 SEC14L1 AMPD1 COX20 SLC35B1 GPR108 ROGDI BTBD9 H2AC18 TCP11L1 CCDC71 B9D1 SUGCT RPL36A PTPRD LRRC45 ADGRL1 NUCKS1 SLC43A2 LARGE2
PAQR4 METAP1D CCDC73 HMBOX1 HMGN3 ZCCHC10 PAN2 TMA16 BRK1 FHL2 TIMM23 NPRL2 H1-3 ELMO1 H1-5 ACIN1 KDM6A EEF1A1 ANKRD16 YBX3 OSBP2 AKTIP DOLK CEMIP CFAP410

Link: https://pubchem.ncbi.nlm.nih.gov/compound/5745207
